ABL1 knockdown 96h A549
Homo sapiens, Enrichr library L1000 Kinase and GPCR Perturbations

Set type: genes differentially expressed after knockdown, knockout, mutation or overexpression of the named gene
Resource: https://clue.io/

Up-regulated or higher (300):
PDZD7, FSCN2, IFNA2, RNF40, CHERP, FARS2, ATG4B, TLL1, CDH9, ONECUT1, MPP3, TRPC5, CELF1, KRTAP4-7, ODF1, LOC100130354, LOC100131532, EEF1A1, HDAC6, ADRA1A, U2AF2, GLP2R, ANKS1B, ZNF3, OR2J2,
B3GAT3, PPIA, PDGFB, ATXN3L, ADGRB3, VAV2, ADARB2, FAM106A, KCNAB3, ZNF79, ZNF460, FMO6P, ZKSCAN5, SIK2, HLA-DRB4, TTLL7, F2RL2, CDK13, ZNF696, CCR8, GPATCH3, KTN1, KCNQ3, ZNF711, RPL37,
RPS27, CHRNB3, MYBBP1A, GPR50, RAB6B, SLC38A7, NEU2, GABRQ, SPATA1, PHAF1, JAK3, CNOT4, EXOC7, ETS1, EEA1, PSG11, BAIAP2, SHH, COLQ, DDR1-DT, TNFRSF4, GNAT1, CSNK1D, SRF, PKD2L2,
L3MBTL1, ERICH1, OR10H2, LYPLA2P1, GSTCD, VPS13B, EDRF1, PAX7, FBXO42, PTPN21, SLC14A2, OR11A1, ASMTL-AS1, ZNF324B, TSSC4, TOP3A, PLA2G2E, SIN3B, PSORS1C1, CDKL5, RBMXL2, TRPV5, ZNF471, DUT, ZNF549,
ZNF136, UBE3A, KRTAP1-3, MKRN3, RBM26, OR7A10, EFNB1, SSX1, INTS15, RPS24, OR1E1, OR2H1, FSTL4, NEUROG3, SSTR4, MBD1, MTF1, DHX34, NPAP1, RBM12B, ETV3, IQCE, TACR1, KRT35, GP6,
BCAP29, KLHL25, MTOR, ZNF593, GSG1, PBOV1, SUGP2, ZFP36L1, GOLGB1, MAU2, TRMT9B, TBX1, HERC2P3, NPFF, CDH8, IFT22, DSTYK, GRIA1, UBC, NOS2, ZBTB7A, ZNF250, VPS53, KLHL35, SLC22A13,
EXTL3, PICK1, ADAM22, SH2B1, OTOF, KPNA6, DLGAP1, SNX13, ADCYAP1R1, MYL6, TMOD2, NEUROG1, ANKRD26, GPR75, CROCCP3, MCF2, PMS2P4, AGFG2, ANO2, MTNAP1, BTN2A3P, ALLC, ZNF343, NPBWR2, FAM204A,
RTN1, SPACA1, HYDIN, KRT37, KCNIP2, ZSCAN2, APLNR, GUCY1A2, TNR, BPY2, HCRTR1, IL9R, LOC100131510, RPS6KB1, AKAP5, CCKAR, DTNB, NPY2R, ZNF205-AS1, DKFZP434C153, MYL9, LOC730227, AVPR1A, ACTL7A, DLX4,
CNR1, LINC00837, MAPK11, ZNF41, RREB1, BRWD1, DOT1L, FAT1, HCRT, P2RY4, TRIM3, SEPTIN4, FUBP1, H3-4, RAVER2, RBM41, ARHGEF15, CLOCK, LINC00597, CRYBA1, KCNF1, SZRD1, THRB, TRIO, GCNT4,
IRGQ, PDCD6, CABP5, PIK3R3, ZNF154, DGCR5, CCT8L2, CAMKK2, ZNF221, FAAP100, LOC100506571, RRN3P1, SRP14, SRRT, HLA-DMA, TLL2, DCC, DDX51, LOC100508797, ZNF780B, CCZ1, TRAFD1, CATSPERG, TRHR, QKI,
ZBTB40, ADAM15, RGS6, SPICE1, RXFP3, KIR2DL5A, PNPLA2, ZNF674, POFUT2, ABCA11P, CFL1, GRIN2B, ZBTB17, SPATA6L, TBC1D29P, RPL23A, MBL1P, LZTS1, SH2D3C, DST, EPS15L1, GRK4, CCDC40, PRKRIP1, LOC100507164,
TXNIP, PDC, SRPK2, IL22, ZNF205, ZFP2, HCG4B, INSL6, KANSL3, BTN2A1, WBP4, HERC4, GNL3LP1, TRPC3, ABCA4, CHRNB4, PPIEL, PPP4R4, RPS18, DRD3, CDH20, THRA, RNF216, PAX3, OR7C1

Down-regulated or lower (300):
A4GALT, ABI2, ABL1, ACADVL, ACSM3, AMELY, AMHR2, AMN, ANXA2, APBB1, APBB1IP, ARAP1, ARHGAP1, ARHGAP24, ASB7, ASCC1, ATAD5, ATP11A, B4GALT4, BAG6, BEST1, BIRC5, BORA, BRCA2, BRCC3,
BRF1, BUB1, CACNA1S, CACNG1, CACYBP, CBLB, CCDC57, CCDC85B, CCN2, CCNB2, CCT5, CDC14A, CDC25C, CDK5RAP2, CDK7, CEMP1, CENPM, CEP192, CHAF1A, CHMP4A, CHRD, CNOT1, CNTRL, COG4, COPB2,
CPN1, CRTAP, CRYGC, CRYZL1, CYCS, CYP20A1, CYP2A7P1, DCAF11, DDX47, DNA2, DONSON, DPH5, DPYSL2, EBF2, ECD, EDDM3A, EEF1A2, EEF1B2, EFCAB11, EI24, EIF2B3, EIF4B, EIF5A2, ELP3, ENTPD2,
EPO, ERBB3, ERCC2, ERCC6L, ESRRA, EXO1, EXOG, EXOSC2, FAM153A, FGF17, FH, FIRRM, FLT3LG, FOXC2, FOXH1, FOXL1, G6PD, GAMT, GDAP1L1, GDF15, GINS3, GJA1, GLE1, GOLGA1, GOLGA5,
GSTM1, GUCA1B, H4C1, H4C6, HACL2, HADHA, HAND2, HAUS5, HJURP, HMMR, HPSE2, HROB, IDH1, INTS7, ITSN2, KARS1, KAT8, KAZALD1, KCNK7, KCNQ4, KIF18A, KIF24, KIF2C, KLHDC2, KPNA1,
KRT3, KRT81, KRT8P12, KYAT1, LAT2, LIM2, LOC646934, LRRC8E, LTB, MAG, MAGEL2, MAL, MAPK4, MASP1, MATK, MBTPS2, MCM10, MED27, MED8, MELK, MET, MFAP3, MGAT4C, MICU1, MIS18A,
MKLN1, MLL4, MPP2, MRE11, MRPL33, MTCH2, MTHFR, MTMR8, MYBPC3, MYH15, NAGA, NAGLU, NAV3, NCAPG, NCAPH, NCAPH2, NCBP1, NDUFA9, NEIL3, NEK2, NIN, NIPSNAP1, NKX6-1, NPAS1, NPHP1,
NPTX2, NT5M, NTSR1, NUCKS1, NUP155, NUP214, OCEL1, OPRL1, OR3A2, OTUD7B, PACSIN2, PAIP2B, PARP1, PCDHGB5, PDPR, PDZRN3, PEX13, PFN1, PHF7, PIGC, PIGQ, PIWIL2, PKD2L1, PLA2G3, PLD1,
PLEKHA8P1, PLK4, POU3F4, PPARA, PPP1R2C, PPP2R3C, PPP2R5C, PREPL, PRIM1, PRKD1, PRORP, PRRG3, PRSS23, PSME1, PSME2, PSMG2, PTGIS, RAD51, RAD51AP1, RAN, RBM39, RECQL5, RER1, RGS11, RIF1,
RND3, RNF122, RNF13, RNF31, RNF41, RORC, RPAIN, RPL14, RPL30, RPN1, RPS12, RPS15A, RPS19, RPS29, RPSA, RSPH6A, RTCB, S100A13, S100A5, S100A6, SAV1, SC5D, SCGB2A1, SCLY, SCN5A,
SDHA, SEC22A, SERGEF, SERPINF2, SHQ1, SIGLEC7, SIPA1, SKA1, SLC5A5, SLC7A4, SLC7A5, SLIT3, SMC2, SMNDC1, SNTB2, SNX4, SRBD1, SSTR5, ST8SIA2, STOML2, SULT1B1, TAF5, THAP11, THOC5, TIMP1,
TLR6, TMCO1, TMEM135, TMEM38B, TNXB, TRIM17, TRMT61B, TTC27, TTK, TTTY14, UBA6, UGGT1, UNC93A, UPK3A, USP47, WDHD1, WDR3, WDR76, WRN, XPO4, XYLB, YES1, ZBTB7C, ZDHHC24, ZNF609
